Gene list: CRCGN016_MCF10A.TP53.M_24H:C01
Species: Homo sapiens
Database: Harmonizome dataset Carcinogenome Chemical Perturbation Carcinogenicity Signatures
Description: pcb126 10.0 um perturbation at 24 h in MCF10A.TP53.M (Carcinogenome)
Set type: small molecule perturbation
Association: gene-small molecule perturbation associations by differential expression of gene following small molecule perturbation
Measurement: gene expression by L1000 assay

Increased expression (21):
CDKN1B LYRM1 TBPL1 SSBP2 DUSP11 ACAA1 MMP2 COMP TIPARP CCDC85B CADM1 POLR3B CERK H2BC21 TMSB15C HSD17B11 MOK CEP57 TPD52L2 WDR11 DENND2D

Decreased expression (25):
OXA1L FPGS TRAPPC3 CCNB1 ITFG1 ANKRD10 BASP1 CBR3 SLC35B1 KIF14 CARMIL1 NFKBIA P4HA2 STAT3 S100PBP PSMB7 TIMP1 DCP1A DYNLT3 R3HDM2 DNAJC7 LONP2 CLPB KPNA6 TAF15
